Compound: fenoterol
Species: Homo sapiens
Database: DSigDB
Evidence: expression signature from Connectivity Map microarrays

Down in HL60 cells (15):
AK2, ATF5, ATM, CA2, CBS, DCAF7, GNL3L, GUSBP3, GUSBP9, HSPA1A, HSPA1B, LOC100653061, SLC39A14, STC2, TERT

Up in HL60 cells (84):
PCDHGB2, TIMP1, TRAV20, APP, ID2, SDC2, CD38, PCDHGA7, MAFB, PCDHGB1, PCDHGA6, PCDHGC4, FCGR2A, MX2, FTH1P5, LPP, PCDHGA3, RGS1, PCDHGB7, GABARAPL3, FLOT1, FGL2, KYNU, RGS2, YPEL5,
CCND3, TMT1A, SSH1, GAS7, GPR183, SAT1, CCNE2, PCDHGC5, CHN2, PCDHGA12, SIPA1L1, CD86, PCDHGA1, PCDHGA10, ARHGEF40, PCDHGA4, TGM5, RASAL1, SLA, PCDHGA5, PCDHGB3, SPTAN1, CPD, GABARAPL1, SEL1L3,
TRAJ17, PCDHGB4, PCDHGA8, CD55, KRCC1, CCNG2, PCDHGC3, IL10RA, ANXA2, CTSB, PLSCR1, ADD3, FAM111A, LPAR6, CYTH4, RAB31, SEC14L1, APOBR, PCDHGA2, CALHM2, AXL, TRAC, PCDHGB5, ANXA1, FTH1,
PCDHGB6, THBS1, ARL4C, PTPRC, PCDHGA11, TRAF3IP3, HPSE, PCDHGA9, PECAM1

Down in PC3 cells (12):
- PTX3 (pentraxin 3)
- ELK3 (ETS transcription factor ELK3)
- ADRB2 (adrenoceptor beta 2)
- ASAP1-IT1 (ASAP1 intronic transcript 1)
- CCN2 (cellular communication network factor 2)
- G0S2 (G0/G1 switch 2)
- GPRC5B (G protein-coupled receptor class C group 5 member B)
- FJX1 (four-jointed box kinase 1)
- CCN1 (cellular communication network factor 1)
- GBX2 (gastrulation brain homeobox 2)
- SERPINE1 (serpin family E member 1)
- SMAD3 (SMAD family member 3)

Up in PC3 cells (45):
TFPI2, MAP7, S100P, PITPNC1, SAR1A, AKAP12, C5, GPRC5A, TGFB2, EPAS1, CTH, CXCL3, IL33R, AREG, SAT1, ISG20, STC1, PTHLH, AVPI1, HBEGF, TM4SF1, CXCL2, RAP2A, CD24, CEMIP,
SMOX, DUSP1, IL11, KCTD12, PTGES, AGR2, SERPIND1, WHRN, FGFBP1, BCL2A1, SERPINB5, TBL1X, MCL1, AQP3, CREM, PMP22, CXCL8, SLC7A5, PTP4A1, CD55
